# BRD-K14888893_minoxidil_SW620_6.0_h_10.0_um

Organism: Homo sapiens
Source: Harmonizome dataset LINCS L1000 CMAP Signatures of Differentially Expressed Genes for Small Molecules
Set type: small molecule perturbation
Association: gene-small molecule associations by differential expression of gene following small molecule perturbation
Measurement: gene expression by L1000 assay

Increased expression (39):
DSP CLDND1 GBP1 SERPINB9 SST EGR3 CHEK1 FGFR3 CRYZ PRNP HACD2 PLS3 PTGER3 CD47 S100A13 HOPX NLRP2 1060P11.3 SDC1 HDGFL3 UBE3C OGT CCND2 TOP2A ALDH2
GJA1 ARSL POLR2K ATF1 FASTKD5 LUM CLIC4 SPINK2 PSMD10 SLC7A5 SPTSSA DLD LYPLA1 MBNL2

Decreased expression (55):
- NQO1 (NAD(P)H quinone dehydrogenase 1)
- RHOBTB3 (Rho related BTB domain containing 3)
- BCL6 (BCL6 transcription repressor)
- ANPEP (alanyl aminopeptidase, membrane)
- AKAP12 (A-kinase anchoring protein 12)
- HSD17B2 (hydroxysteroid 17-beta dehydrogenase 2)
- ZNF91 (zinc finger protein 91)
- KCNMA1 (potassium calcium-activated channel subfamily M alpha 1)
- KRT23 (keratin 23)
- SCGB1D2 (secretoglobin family 1D member 2)
- ZNF652 (zinc finger protein 652)
- COTL1 (coactosin like F-actin binding protein 1)
- GPX3 (glutathione peroxidase 3)
- SERPINF1 (serpin family F member 1)
- CNR1 (cannabinoid receptor 1)
- NAV3 (neuron navigator 3)
- ALOX15B (arachidonate 15-lipoxygenase type B)
- TRIB2 (tribbles pseudokinase 2)
- IGF2BP3 (insulin like growth factor 2 mRNA binding protein 3)
- H4C3 (H4 clustered histone 3)
- HCK (HCK proto-oncogene, Src family tyrosine kinase)
- MS4A6A (membrane spanning 4-domains A6A)
- NFIB (nuclear factor I B)
- ASCL1 (achaete-scute family bHLH transcription factor 1)
- SLC38A1 (solute carrier family 38 member 1)
- SLC44A4 (solute carrier family 44 member 4)
- MT1M (metallothionein 1M)
- CRK (CRK proto-oncogene, adaptor protein)
- IL7R (interleukin 7 receptor)
- ZKSCAN1 (zinc finger with KRAB and SCAN domains 1)
- CHN2 (chimerin 2)
- PGLS (6-phosphogluconolactonase)
- TENT5A (terminal nucleotidyltransferase 5A)
- FZD10 (frizzled class receptor 10)
- TGFA (transforming growth factor alpha)
- CITED2 (Cbp/p300 interacting transactivator with ED-rich tail 2)
- AKR1C2 (aldo-keto reductase family 1 member C2)
- TFF3 (trefoil factor 3)
- ALOX5 (arachidonate 5-lipoxygenase)
- AQP3 (aquaporin 3 (Gill blood group))
- ZIC1 (Zic family zinc finger 1)
- ATP8B1 (ATPase phospholipid transporting 8B1)
- CD163 (CD163 molecule)
- PRR7 (proline rich 7, synaptic)
- STC1 (stanniocalcin 1)
- KPNA6 (karyopherin subunit alpha 6)
- TGOLN2 (trans-golgi network protein 2)
- AZGP1 (alpha-2-glycoprotein 1, zinc-binding)
- ZBTB16 (zinc finger and BTB domain containing 16)
- SIDT2 (SID1 transmembrane family member 2)
- FADS1 (fatty acid desaturase 1)
- IL1R1 (interleukin 1 receptor type 1)
- SDC2 (syndecan 2)
- RELN (reelin)
- CDK6 (cyclin dependent kinase 6)
